CPC007 MCF7 6H-trichostatin a-10.0
Homo sapiens, Enrichr library LINCS L1000 Chem Pert

Set type: genes differentially expressed after treatment with a drug or compound
Resource: https://clue.io/

Up-regulated or higher (92):
CRH KAZALD1 KAT8 PRPF18 IGF2R CTNNA1 FOSL2 PLS1 PEG3 MAGI2 NOTCH1 TGM2 NABP2 GRK6 AP1S1 DAPK1 GTF2H3 H2AX IFI44L CCNA2 CD163 DBH KIR3DL1 HECA ALDH18A1
BAX ABR ULK2 GPRASP3 SNHG20 C5 CCDC144A DST TCP10L MAP3K4 EID1 CCL19 TCP11L1 AK2 COCH CCNA1 IL27RA EN2 KIF18B VCAM1 DYNC1LI2 ALAS1 KCNA3 CD27 CD3E
CDKN2D ACOX3 CPNE6 CYP2A6 BNIP3 PLPBP NEUROG3 ALG12 CELSR3 PROM1 HBS1L AKAP17A PRR14 ATN1 DNASE1L3 DLGAP1 EPHX2 POLR3G DNAJC28 TEDC2 DR1 NR0B1 COPS8 ATP6V0A2 GZMK
DNAH3 BIRC2 WWC2 DPT DSG2 TMEM156 APOE COPS7B PPP6R1 APBB2 COL18A1 CYP51A1 COL1A1 ATP6V0A1 PTPRC BICC1 LILRA6

Down-regulated or lower (86):
- ABHD4 (abhydrolase domain containing 4, N-acyl phospholipase B)
- ABLIM1 (actin binding LIM protein 1)
- ACO2 (aconitase 2)
- ADCY2 (adenylate cyclase 2)
- AGK (acylglycerol kinase)
- ALDOC (aldolase, fructose-bisphosphate C)
- ANKRD12 (ankyrin repeat domain 12)
- ANXA5 (annexin A5)
- AOX1 (aldehyde oxidase 1)
- APOB (apolipoprotein B)
- ARAP2 (ArfGAP with RhoGAP domain, ankyrin repeat and PH domain 2)
- ARHGAP25 (Rho GTPase activating protein 25)
- ARID4B (AT-rich interaction domain 4B)
- ASB4 (ankyrin repeat and SOCS box containing 4)
- ASGR1 (asialoglycoprotein receptor 1)
- ATP2A3 (ATPase sarcoplasmic/endoplasmic reticulum Ca2+ transporting 3)
- ATP2C1 (ATPase secretory pathway Ca2+ transporting 1)
- ATP5MG (ATP synthase membrane subunit g)
- B3GALT1 (beta-1,3-galactosyltransferase 1)
- BBIP1 (BBSome interacting protein 1)
- CALM1 (calmodulin 1)
- CASKIN2 (CASK interacting protein 2)
- CASP10 (caspase 10)
- CCHCR1 (coiled-coil alpha-helical rod protein 1)
- CD3G (CD3 gamma subunit of T-cell receptor complex)
- CD4 (CD4 molecule)
- CD81 (CD81 molecule)
- CDK5RAP3 (CDK5 regulatory subunit associated protein 3)
- CENPS (centromere protein S)
- CEP57 (centrosomal protein 57)
- CGA (glycoprotein hormones, alpha polypeptide)
- CHD3 (chromodomain helicase DNA binding protein 3)
- CISD1 (CDGSH iron sulfur domain 1)
- CLCNKB (chloride voltage-gated channel Kb)
- CLN3 (CLN3 lysosomal/endosomal transmembrane protein, battenin)
- CMKLR1 (chemerin chemokine-like receptor 1)
- CYP2A7P1 (cytochrome P450 family 2 subfamily A member 7 pseudogene 1)
- DBP (D-box binding PAR bZIP transcription factor)
- DCLK2 (doublecortin like kinase 2)
- DIPK2B (divergent protein kinase domain 2B)
- DMAC2L (distal membrane arm assembly component 2 like)
- DNAJC4 (DnaJ heat shock protein family (Hsp40) member C4)
- DSP (desmoplakin)
- DTX3 (deltex E3 ubiquitin ligase 3)
- ELK4 (ETS transcription factor ELK4)
- EP300 (EP300 lysine acetyltransferase)
- EPHA3 (EPH receptor A3)
- ERAP1 (endoplasmic reticulum aminopeptidase 1)
- EYA2 (EYA transcriptional coactivator and phosphatase 2)
- FBXO11 (F-box protein 11)
- GAL (galanin and GMAP prepropeptide)
- GAPDH (glyceraldehyde-3-phosphate dehydrogenase)
- GNPAT (glyceronephosphate O-acyltransferase)
- GNPDA1 (glucosamine-6-phosphate deaminase 1)
- GPR161 (G protein-coupled receptor 161)
- HILPDA (hypoxia inducible lipid droplet associated)
- HINT1 (histidine triad nucleotide binding protein 1)
- HLA-DMA (major histocompatibility complex, class II, DM alpha)
- HRC (histidine rich calcium binding protein)
- HSPA1A (heat shock protein family A (Hsp70) member 1A)
- IFNA2 (interferon alpha 2)
- ILK (integrin linked kinase)
- JPT2 (Jupiter microtubule associated homolog 2)
- KBTBD2 (kelch repeat and BTB domain containing 2)
- LIPA (lipase A, lysosomal acid type)
- MNAT1 (MNAT1 component of CDK activating kinase)
- MOG (myelin oligodendrocyte glycoprotein)
- NOSIP (nitric oxide synthase interacting protein)
- NUP93 (nucleoporin 93)
- NUSAP1 (nucleolar and spindle associated protein 1)
- P2RY13 (purinergic receptor P2Y13)
- PCM1 (pericentriolar material 1)
- RAB3GAP1 (RAB3 GTPase activating protein catalytic subunit 1)
- RBM48 (RNA binding motif protein 48)
- RFX5 (regulatory factor X5)
- SMNDC1 (survival motor neuron domain containing 1)
- SPEN (spen family transcriptional repressor)
- TCERG1 (transcription elongation regulator 1)
- TMCO1 (transmembrane and coiled-coil domains 1)
- TRAPPC6A (trafficking protein particle complex subunit 6A)
- TSPAN3 (tetraspanin 3)
- TUBB6 (tubulin beta 6 class V)
- UBE2L6 (ubiquitin conjugating enzyme E2 L6)
- USP14 (ubiquitin specific peptidase 14)
- ZSCAN12 (zinc finger and SCAN domain containing 12)
- ZYX (zyxin)
